Organism: Rattus norvegicus
Source: Enrichr library DrugMatrix
Set type: genes differentially expressed in rat or human cells and tissues after a compound
Resource: https://ntp.niehs.nih.gov/drugmatrix/

Up-regulated or higher (377):
Abhd17c, Acaa1b, Acta1, Acta2, Adh1c, Adm, Alb, Aldoc, Ankrd13c, Anxa5, Ap2m1, Apcs, Apoa2, Arfrp1, Arih1, Arl2bp, Arl8b, Atf3, Atg101, Atp5f1d, Atp5mc1, Atp5mc2, Atp5pb, Atp5po, Atp6ap2,
Atp6v0b, Atp6v1c1, Atp6v1f, Azgp1, Bax, Bex3, Bri3, Btf3, Btg3, Bzw1, C1h11orf58, C1qbp, C2, Ca3, Cad, Calm2, Carhsp1, Casp4, Cav1, Cavin3, Ccn2, Ccng1, Cd14, Cd63, Cdc42,
Cdc50a, Cdr2, Cdv3l1, Ciapin1, Cisd1, Cisd3, Clns1a, Clta, Clu, Cnn1, Cnn2, Cnn3, Cnppd1, Coa5, Col4a1, Commd8, Cops9, Cox5a, Cox6a2, Cox7b, Cr1l, Creld2, Csgalnact2, Cstb, Ctsd,
Ctsl, Cuta, Cyb5b, Cycs, Cyp51, Ddx39a, Ddx50, Degs1, Dennd5a, Dnase2b, Dnttip2, Dot1l, Dpm2, Dpp7, Dsp, Dstn, Dusp2, Dynll1, Echdc2, Eef1g, Egln1, Eif2d, Eif2s1, Eif2s2, Eif3g,
Eif4e2, Eif4ebp1, Eif5, Emc3, Enc1, Epcam, Ephx1, Ephx2, Esam, Ethe1, Exosc4, Fads3, Fam120a, Fam216a, Fam98a, Fasn, Fbxl5, Fbxo6, Fermt2, Fetub, Fez2, Fkbp11, Fkbp1a, Fnbp4, G0s2,
Gabarap, Gars1, Gbe1, Get4, Gfer, Glmp, Gpha2, Gpm6a, Gpnmb, Gpx2, Grn, Grpel1, Gspt1, Gsta2, Gstm1, Gstp1, Gtf2b, Gtpbp2, Guk1, Hadhb, Hbs1l, Herpud1, Hmox1, Hprt1, Hspa5,
Hspb8, Hspbp1, Hspe1, Hypk, Ifrd1, Irak1, Itih3, Itm2c, Itpa, Jagn1, Jtb, Kansl2, Kcna2, Kdelr2, Klc1, Pnp, Kmt5c, Lage3, Lamtor1, Laptm4b, Ldha, Lgals3, Lmbrd1, Lmcd1, LOC120101643,
Lrrc42, Lsm5, Lypla2, Lyplal1, Macroh2a1, Maml3, Manba, Manf, Maob, Map2k1, Mapk6, Mat2b, Mdh2, Mgmt, Mrpl17, Mrpl27, Mrpl28, Mrpl53, Mrps30, Mrps7, Msmo1, Mtarc2, Mtus1, Mvd, Myh9,
Ndel1, Ndrg1, Ndufa3, Ndufaf8, Ndufb11, Ndufb8, Nedd4, Nedd8, Nek9, Nifk, Ninj1, Nipsnap1, Nme1, Nme2, Npc2, Npm1, Nr0b2, Nsun2, Ntmt1, Nupr1, Odc1, Orm1, Osbp, Osbpl9, Ostf1,
P4hb, Pacc1, Papss2, Pdia3, Pdia4, Pdlim1, Pecr, Pfdn1, Pfdn5, Pgam1, Pgap6, Pgk1, Pigu, Pitpnb, Pkp2, Plin3, Plpbp, Pmvk, Pole4, Polr1h, Polr2g, Ppa1, Ppif, Ppp2r1b, Prdx1,
Prdx2, Prkci, Psat1, Psma2, Psma6, Psmb2, Psmc1, Psmc5, Psmd2, Psmd6, Psme3, Psmg1, Ptpn11, Pts, Pttg1ip, Puf60, Rab5if, Rack1, Ran, Rbm10, Rbm17, Rbm8a, Rbpms, Rbpms2, Reep6,
RGD1561181, RGD1565157, Rheb, Rnasek, Rnf128, Rnps1, Rpl10, Rpl21, Rpl29, Rpl32, Rps10, Rps11, Rps17, Rps19, Rps3a, Rps5, Rps6, Rps8, Rraga, Rrp7a, S100a16, Sars1, Sc5d, Scp2, Sdf2l1,
Sec11a, Sec11c, Serpina10, Sh3bgr, Shmt2, Sigmar1, Skap2, Skic8, Slc25a3, Slc3a2, Slc7a12, Sms, Snrnp27, Snrpel1, Snx5, Sod1, Spns1, Sqor, Ssr2, Stbd1, Stip1, Stk10, Sub1, Swi5, Tagln,
Taldo1, Tbca, Tceal9, Tecpr1, Tes, Tgm2, Timcc, Timm10, Timm23, Timm8a1, Tln2, Tmbim6, Tmed10, Tmed2, Tmem147, Tmem222, Tmem254, Tmem43, Tmem50a, Tmem9b, Tnfrsf12a, Tprg1l, Tpt1, Trnt1, Tspan12,
Tspan31, Ttc1, Tuba1b, Tubb4b, Txndc12, Uap1l1, Ube2j2, Ufsp2, UGT1A6, Unc50, Uqcc2, Urod, Use1, Usp14, Usp33, Vdac2, Vkorc1, Vps29, Wdr1, Wdr36, Xpo7, Xylb, Yars1, Ybx3, Yipf5,
Yrdc, Zfp36l1

Down-regulated or lower (223):
Pkdcc, Cxcl1, Selenof, Rpl10a, Farsb, Serping1, Rpl6, Ahdc1, Rbp1, Grhpr, Gc, Rps15, Tmem176a, Ldhal1, Ddx6, Znrf1, Ubqln1, Snw1, Tmem128, Plpp3, Dnpep, Vdac3, Slc40a1, Eif3a, Txn1,
Trio, Cdh1, F5, Klf6, Tsc22d4, Hspa8, Myadm, Atp5f1a, Ccnt2, Prelid1, Yme1l1, Psme4, Glyatl2, Sf3b2, Trim28, Pabir1, Mgat3, Mxd4, Pgrmc1, Resf1, Snn, Rarres2, Kdm5b, Wbp1l, Tmem223,
Tjp2, Ppfibp1, Tagln2, Sdhd, Arhgef7, Cideb, Tcea3, Pah, Nlgn2, Tmem205, Slc22a18, Psmc2, Slc4a4, Atp5mc3, Sox4, Lurap1l, Cxxc5, Csde1, Srsf5, Baat, Ube2l6, Armc10, Rnf10, Cxcl9, Adora3,
Hp, Anp32a, Vtn, Gypc, C4bpa, Stx4, Psmb7, Kdelr1, Tcp1, Eef1b2, Acadvl, Palm2akap2, Bmp1, Dis3l, Mpnd, Rpl23, Sdcbp, Irf7, Cxcl11, Fam111a, Hrg, Mrpl16, Trrap, Spp2, Psmd4,
Ube2g2, Gpat4, Usp5, Arf4, Srrm2, Eif5b-ps1, Stap2, Srm, Cd2ap, Tmem183a, Tmod3, Copz1, Acadm, Esd, Abcc1, Hnrnpm, Pon1, Psma1, Hao2, Popdc2, Pigr, Sod2, Rhoc, Ythdf3, Nudt21,
Lman1, Sft2d2, Lamtor2, Lamp2, Mterf4, Lgals3bp, Ubl3, Nap1l4, Cp, Tars1, Lcn2, Mpp1, Babam2, Rbbp7, Akr7a3, Gstt3, C9, Slc38a4, Hnrnpk, C3, Fth1, Psme1, Nfib, Poglut1, Serpina3n,
Brox, Clcc1, Psmb10, Col18a1, Adora1, Selenbp1, Glod5, LOC100910973, Cnp, Srsf11, Ptpn21, Ywhah, Gda, Sert1, Rps20, Aldh3a2, Top1, Cops6, Dus1l, Cyp2c22, Lsr, Osgin1, Adtrp, Nipsnap3a, Adam15,
Ddi2, Nf1, Psma4, Plbd2, Apoc1, Selenop, Nt5e, Wfdc2, Apoe, Tm4sf4, Copb2, Serpina3c, Bsg, Ppp3ca, Churc1, Comt, Sorbs2, Havcr1, Stat3, Ybx1, Tsku, Hectd1, Cpd, Ube2e2, Mbd3,
Tnpo3, Mif, Cpne3, Tubb5, Atp2b1, Glul, Hmga2, Nrep, Map3k12, Tacr1, Pbld1, Ugdh, Psme2, Plcg1, Psmb3, Phb2, Ckap5, Cxcl16, Alcam, Arl6ip5, Khk, Cpb2, Ddx24

Gene set: Loratadine-62.25 uM in DMSO-Rat-Primary rat hepatocytes-1d
